CCKBR
Homo sapiens, Harmonizome dataset LINCS L1000 CMAP CRISPR Knockout Consensus Signatures

cholecystokinin B receptor. This gene encodes a G-protein coupled receptor for gastrin and cholecystokinin (CCK), regulatory peptides of the brain and gastrointestinal tract. This protein is a type B gastrin receptor, which has a high affinity for both sulfated and nonsulfated CCK analogs and is found principally in the central nervous system and the gastrointestinal tract. A misspliced transcript variant including an intron has been observed in cells from colorectal and pancreatic tumors. [provided by RefSeq, Jul 2008] (NCBI Entrez Gene Database, 887)

Link: https://ncbi.nlm.nih.gov/gene/887
Set type: gene perturbation
Association: gene-gene associations by differential expression of gene A following perturbation of gene B
Measurement: gene expression by L1000 assay

Increased expression (249):
CEACAM6, FCGBP, S100P, CEACAM5, AUTS2, SERPINB5, CSTA, SERPINB2, AQP3, SERPINE2, HSPB1, OLFM4, ALCAM, FABP5, TFF1, IGFBP2, KRT6A, PI3, CXCL1, GPX2, S100A9, GPRC5A, XIC, FABP1, KRT13,
LTF, COG7, TRIM29, ABHD6, HMGCS2, NEBL, FGFBP1, KRT5, NAT1, F2RL1, FAM171A1, KRT20, PKP1, SPRR1B, MEIS1, KLF5, TCN1, JCHAIN, TSPAN8, CSRP2, ROBO1, PTPRZ1, CNTN1, ALOX5AP, DSG3,
S100A8, SLC39A8, SLC26A3, FXYD3, ADM, CEACAM1, KRT15, CXCL8, LCN2, CAMK2N1, SLC7A11, HSPA2, ETHE1, KLK10, RELB, RPP38, SLC16A1, PPP3CA, S100A12, ADH1C, CLCA2, ITPRID2, CEACAM7, POU2AF1, MAB21L2,
MMP10, CDH17, BBOX1, ISG20, CLCA1, FOXF1, C7, BCL11B, SPRR1A, LGALS4, CYP4F3, SLPI, EHF, SPRR3, ABLIM1, IRS2, ADD3, CHPT1, ID3, OPTN, IFI16, MALL, TCIM, KIF5C, DSC2,
CRELD2, IL2RG, HSPH1, FERMT1, ABAT, S100A2, CH25H, HMGCS1, MGAM, SPRR2B, DUOX2, NTRK2, SYT1, CASP7, TPSAB1, ITM2C, AOC1, ATP10B, CPA3, ACE2, DAXX, GRIA2, MEN1, LAMP3, IRF6,
FAR2, IL6ST, CTSS, TMPRSS4, MAP7, IFITM1, PDLIM1, SASH3, QDPR, KRT6B, FZD7, IGLL1, ZNF185, DEFA4, PSD3, PRUNE2, TNFRSF17, SLC2A5, CXCL3, IMPA1, GCNT3, CLCA4, RCAN1, MARCKS, PLTP,
BAALC, ADAMDEC1, HSD11B2, PLP1, SOD2, CD79A, MUC4, PCK2, CEACAM8, CES1, RHOH, GPA33, ADAT1, UAP1, KIFAP3, LRRC19, FGFR3, CLC, USP11, KRT14, ETS2, CLIC5, NFKB1, AMPD3, PTHLH,
PEG3, MSRA, DCLRE1C, KLF4, LPAR1, PPP1R11, LAMA3, CA12, SLC4A4, NOX1, NR1I2, ITGA6, CTSV, TCF21, WFDC1, MMP8, SORD, GATA3, HPGD, PLEK2, F3, MUC5B, ODAM, VPREB1, SPINK4,
UBA1, MRPS31, SLA, BANK1, GPM6B, LGALS13, LYPD3, CXCL5, KRT16, B4GALT4, SFN, SLC1A1, GIPC2, BAZ1A, IL1A, GRAMD2B, OXSR1, DHTKD1, AKR1B10, DST, ANXA3, KDSR, IL18, PRKCQ, TBX2,
MAOA, NPY, RBM34, PIP, ATP5PD, TBX3, CALML4, P2RX5, RPA2, GSTA1, LEFTY1, GJA1, LAMC2, LY6D, TMEM47, PAPSS2, HIGD1A, TMEM100, SH3YL1, SYBU, RUBCNL, IL1RN, SLC12A2, PITX3

Decreased expression (250):
HSPA1A, POSTN, RPS4Y1, ADO, RTN2, KRT7, CRIP2, ADGRF5, ASPN, SNX10, TCTA, KDM5D, TGFBI, CXCL9, CCL2, FGL2, INHBB, PDGFA, EPHX1, KRT18, MTA1, TFPI2, BCAT2, TOR1A, AHNAK,
OBSL1, HAL, MBOAT7, S100A4, PTP4A3, TMEM158, PTPRE, AGRN, PLK2, SERPINF1, FGFR1, SOCS2, MICAL2, CILP, TM7SF2, GOLGA8A, LUM, EIF1AY, PLAAT3, FZD2, CD200, PDGFC, LSM5, TNNT1, CYP1B1,
PCP4, CAVIN3, PHACTR2, LRP8, MFAP2, HLA-DQA1, TSPAN4, RNH1, PTGIS, MAN2C1, LOC283683, CCL8, SIDT2, SEMA4C, ATP13A3, PKN1, LEPROT, EEF1A2, GMPR, NPM3, CAMK1, WARS1, PLOD2, RPA3, SPR,
PLPPR1, MMP2, UBE2S, DDX3Y, CPE, HSD17B2, LPCAT1, GSTT1, LEPR, VTCN1, DEPP1, SERPING1, LDOC1, NUAK1, SLC4A2, ARL4A, NCAPD3, COL9A2, MB, GPX3, CEP15, LGR4, FAXDC2, FIS1, ZNF83,
PHLDA2, PDLIM7, AMOTL2, SPDEF, SH3GLB2, CHAC1, PTGER3, IER5, SIX1, DNAJA3, LY6E, TAGLN, CD46, UROD, RTL8C, CST6, HPN, RUFY3, EIF3B, TSPAN12, EFNB3, SCAF4, TIMP3, SLC29A1, SLC20A1,
SRGN, TSPAN9, CD151, TIMM9, CALCA, GGCT, AMIGO2, DEGS1, TGM2, JCAD, CBX6, PKD2, ERBB4, FAM110B, COL5A2, MXRA5, OMD, GOLM1, DACH1, MBL2, HSPG2, SLC75A1, IRX5, NXN, CTSL,
PALMD, RARRES2, STK25, NPRL2, TTR, CEL, AUH, PDGFD, JAG2, DUSP5, CPB1, SERTAD2, FNDC3B, TYMP, TMSB15A, HSPA6, COL3A1, AP2S1, PLAAT1, ZNF544, COX17, SFRP4, SMARCD3, CLCN4, COL10A1,
SPON2, KIF1A, BSG, SPRY1, BAD, NNAT, MAP2, ST3GAL5, COQ8A, HNMT, ACAD8, CALR, MICALL2, SLIT2, NFKBIE, NFATC1, TMEM135, ZBTB18, OPN3, ADGRL2, KLHL23, HPCAL1, TIMP1, SYNE3, PWP1,
FADS1, CUEDC1, VAMP5, SFTPB, PDGFRL, COL11A1, EML3, VWA1, ARID1A, ORM1, ATP10A, ANXA4, PDE4A, ARL6IP5, USP3, CTSK, NUDT4, PPP1R1A, PTMS, TMEM165, GULP1, CHMP6, RWDD1, ADAM9, FASN,
ACADVL, SLC27A3, THBS2, MARCHF1, ALPK3, NFU1, NFE2, RTL8A, NME3, WWTR1, WIPI2, KIAA0930, BNIP3, CELF1, TNFSF4, HMG20B, ISYNA1, SMYD3, SPOCK1, EFHD1, FBLN2, NPDC1, DPM3, PLXNB3, PAM16
